Organism: Homo sapiens
Source: Enrichr library RNAseq Automatic GEO Signatures Human
Set type: genes differentially expressed between conditions of a GEO RNA-seq study

Up-regulated or higher (250):
RIGI, AK4, IFIT2, TNFAIP3, PLOD2, PXK, KLHL24, HERC5, FOXN3, MORC3, RPS2, KCTD11, FKBP4, CDC14A, MYH9, RLF, CRIP1, EGLN1, PLS3, HDAC5, RIOK3, RNMT, RND3, H4C5, DPYSL2,
ETS1, ZNF568, SMS, ZNF283, HIVEP2, RAPGEF2, FOXO3, CALB2, SNAPC1, BNIP3, NPEPPS, CPEB4, PTMA, TEAD4, TIPARP, ZFP14, MED13L, ZNF383, LONP1, KDM4B, NR3C1, ENO1, UAP1, STC2, CUL4B,
NQO1, P4HA1, UBC, RHOB, ENO2, IWS1, WDR45B, ARID4B, ZNF570, PGAM1, PLEKHF2, AKT3, WASL, ZFAND3, ZNF395, UBE2H, OSGIN1, AMOTL2, TRIB3, ELAPOR2, ANO6, TRIM37, MNMIP1, RFLNA, IPMK,
SNHG32, RPL13A, NFKB2, PFKFB4, HK2, ZNF217, TUFT1, FAM162A, FGF11, HBP1, SLC2A3, MT1X, QKI, KDM5B, ZNF420, HK1, ZNF260, H4C3, ANGPTL4, ISG15, GPI, RELB, ALKBH5, SKIL, DAPK3,
CREBRF, ZNF569, SYDE2, ASNS, ANKZF1, PLCB4, RMND5A, SEC24A, NDRG1, MXI1, NR1D2, GBE1, TARS1, GH1, GYS1, KDM3A, TOGARAM1, ALDOA, RBM24, TGFBI, PLCXD1, MYO1C, TNIP1, TPM1, SAMTOR,
BIRC3, ERBIN, ARRDC3, H1-0, FTL, SYNE1, PLK2, BASP1, TES, PPFIA4, TRIO, AFF4, MAP3K1, RPL12, ID2, SAMD11, H2BC5, CPEB2, CRK, NOCT, ATF3, GABARAPL1, TPD52, PNRC1, ID1,
FNIP1, ZNF829, MIMS1, BNIP3L, PRKCI, CD2AP, TPI1, GOLGA8A, MAP3K14, ZNF699, ZNF292, DHX40, FOSL2, SERTAD2, PDK1, RB1CC1, PGK1, CRKL, TEAD1, ARLN, ZNF461, DNAJB2, FNDC3B, TXNRD1, AEBP2,
EEF1A2, PNMA2, KDM7A, ZNF571, ENAH, USP9X, ZNF529, SPAG9, ZNF566, GAPDH, GDAP1, CHD2, SLC2A1, YPEL2, UBR5, LDHA, AKAP8L, GADD45B, H1-4, SQSTM1, CYLD, HCFC2, DDIT3, NUP58, HDLBP,
NAMPT, YEATS2, AZIN1, RP1-34B20.21, BBX, DVL2, PHF3, ID3, VEGFA, ZBTB10, DDIT4, EEF2, CAVIN1, JUNB, PJA2, NFE2L2, FLNC, H2AC6, ZNF12, PPP1R15A, GARS1, RBPJ, KLF10, CTNNA1, UBXN7,
SGTB, ZFP30, JMY, YWHAG, ZNF442, ANKRD33B, ZNF45, ZFP82, AJUBA, HMOX1, MAP3K2, WSB1, PER1, AARS1, NCOA1, ZNF844, H3C2, PFKL, TAGLN2, KCMF1, DDX60, KRAS, OPTN, CALD1, TAB2

Down-regulated or lower (250):
ABCC5 ABHD2 ACACA ACSL3 ADAM9 ADCY3 ADGRA3 ADGRG6 AHNAK AHNAK2 AKAP1 AKAP12 ALG10 ALG10B ALG6 ALG8 ANLN ANTXR2 APLP2 APP ARL4C ARL6IP1 ASPH ASPM ATP13A3
ATP1A1 ATP2A2 AURKA AXL B3GNT5 BCAP31 BUB1 CALR CANX CARD8 CCDC14 CCNB1 CD164 CD44 CD59 CD63 CD82 CDCP1 CEMIP2 CENPE CENPF CIP2A CLCN5 CLDN12 CLPTM1
CMTM6 COLGALT1 CPM CRH CTSC CTSL DCBLD1 DCBLD2 DDOST DDX5 DEGS1 DEPDC1 DHCR24 DHCR7 DLGAP5 DNAJB11 DNAJC10 DPY19L1 DPY19L3 DYNC1H1 EBP EDEM3 ELOVL1 ELOVL5 EMC1
EMP1 EPHA2 ERCC1 ESYT1 F2R F2RL1 FAABTP FAM3C FAT1 FBN2 FJX1 FUCA2 G0S2 GANAB GEN1 GJC1 GLDC GLG1 GPAT3 HACD2 HACD3 HEXB HMGA2 HMGCR HSP90B1
HSPA5 HYOU1 ICMT IL13RA2 INSIG1 IQGAP1 ITGA2 ITGA3 ITGA4 ITGA6 ITGB1 ITPRID2 JADE2 KIF23 KNL1 KNTC1 KPNA2 LAMC1 LAMC2 LAPTM4B LBR LDLR LMAN1 LPCAT1 LRP8
LRPAP1 LTBP2 M6PR MACF1 MARCHF6 MAT2A MCM3 MDN1 MERTK MKI67 MME MMP1 MMP14 MMP16 MOGS MT-ATP6 MT-CO1 MT-CO2 MT-CO3 MT-CYB MT-ND4 MT-ND5 NAV3 NCEH1 NCLN
NDC1 NDC80 NEMP1 NT5E NTSR1 NUP210 PDIA4 PDIA6 PHLDA1 PIGK PLAU PLAUR PLCG2 PLPP2 PLXNA1 POGLUT3 POMGNT1 POR PPIB PRC1 PRKCSH PRKDC PRNP PROCR RDH11
REEP5 RER1 RFT1 RNF145 RPN1 RPN2 RRBP1 RTN4 SCD SCG2 SEC61A1 SELENOI SEMA3C SLC12A2 SLC16A1 SLC20A1 SLC27A4 SLC29A1 SLC35G2 SLC38A1 SLC38A2 SLC39A10 SLC4A7 SLC5A3 SLC5A6
SLC9A7 SOAT1 SORL1 SPP1 SPRY2 SQLE SREBF1 SRPX SRSF5 SSR1 STC1 STEAP1 STEAP2 STT3A STT3B SURF4 TFPI2 TFRC TGFBR2 TIMP1 TM4SF1 TM4SF18 TM9SF2 TM9SF3 TMBIM6
TMED10 TMEM117 TMEM131 TMEM181 TMEM185B TMEM200A TMEM33 TMX2 TMX3 TNFRSF1A TOP2A TOR4A TPX2 TRPV2 TUBA1B TUBA1C TXNDC5 UBE4A UGGT1 VCAN VCL VGF VMP1 WLS ZMPSTE24

Set: Kras Wt G12D Overexpression GSE124627 2
Study: GSE124627
